Gene set: BRD-A21858158_PRAZIQUANTEL_HCC515_24.0_h_10.0_um
Species: Homo sapiens
Database: Harmonizome dataset LINCS L1000 CMAP Signatures of Differentially Expressed Genes for Small Molecules
Set type: small molecule perturbation
Association: gene-small molecule associations by differential expression of gene following small molecule perturbation
Measurement: gene expression by L1000 assay

Increased expression (115):
- H3C10 (H3 clustered histone 10)
- FRZB (frizzled related protein)
- FZD5 (frizzled class receptor 5)
- ASPN (asporin)
- CA1 (carbonic anhydrase 1)
- FABP4 (fatty acid binding protein 4)
- ECI1 (enoyl-CoA delta isomerase 1)
- CKB (creatine kinase B)
- LPAR6 (lysophosphatidic acid receptor 6)
- HSPA4 (heat shock protein family A (Hsp70) member 4)
- RAI14 (retinoic acid induced 14)
- RAB21 (RAB21, member RAS oncogene family)
- CLCA4 (chloride channel accessory 4)
- DENND1B (DENN domain containing 1B)
- DAXX (death domain associated protein)
- ATF3 (activating transcription factor 3)
- ADM (adrenomedullin)
- HSD11B2 (hydroxysteroid 11-beta dehydrogenase 2)
- BID (BH3 interacting domain death agonist)
- CDC42EP3 (CDC42 effector protein 3)
- ZG16 (zymogen granule protein 16)
- TESK1 (testis associated actin remodelling kinase 1)
- MME (membrane metalloendopeptidase)
- PDLIM3 (PDZ and LIM domain 3)
- PRSS16 (serine protease 16)
- FZD1 (frizzled class receptor 1)
- SMC3 (structural maintenance of chromosomes 3)
- SCGB1D2 (secretoglobin family 1D member 2)
- TLK2 (tousled like kinase 2)
- DIO1 (iodothyronine deiodinase 1)
- TNFSF10 (TNF superfamily member 10)
- WFDC1 (WAP four-disulfide core domain 1)
- XIST (X inactive specific transcript)
- STON1 (stonin 1)
- LAMP3 (lysosome associated membrane protein 3)
- NELL2 (neural EGFL like 2)
- CA4 (carbonic anhydrase 4)
- H2BC21 (H2B clustered histone 21)
- TMSB15A (thymosin beta 15A)
- CD40 (CD40 molecule)
- AZGP1 (alpha-2-glycoprotein 1, zinc-binding)
- MBOAT7 (membrane bound acylglycerophosphatidylinositol O-acyltransferase MBOAT7)
- DIPK1A (divergent protein kinase domain 1A)
- ARG2 (arginase 2)
- H1-2 (H1.2 linker histone, cluster member)
- RTN1 (reticulon 1)
- REEP1 (receptor accessory protein 1)
- CPE (carboxypeptidase E)
- HBB (hemoglobin subunit beta)
- FGFR2 (fibroblast growth factor receptor 2)
- H2BC5 (H2B clustered histone 5)
- CYP4B1 (cytochrome P450 family 4 subfamily B member 1)
- OLFM4 (olfactomedin 4)
- TMEM158 (transmembrane protein 158)
- CA2 (carbonic anhydrase 2)
- MSMB (microseminoprotein beta)
- STC1 (stanniocalcin 1)
- FCGBP (Fc gamma binding protein)
- NVL (nuclear VCP like)
- NXN (nucleoredoxin)
- TCTA (T cell leukemia translocation altered)
- MMP2 (matrix metallopeptidase 2)
- AQP3 (aquaporin 3 (Gill blood group))
- PLXNB2 (plexin B2)
- LGALS2 (galectin 2)
- CLDN8 (claudin 8)
- FBXL12 (F-box and leucine rich repeat protein 12)
- SLC5A3 (solute carrier family 5 member 3)
- JCHAIN (joining chain of multimeric IgA and IgM)
- CEACAM7 (CEA cell adhesion molecule 7)
- CHGB (chromogranin B)
- CES2 (carboxylesterase 2)
- PRR15L (proline rich 15 like)
- PLIN2 (perilipin 2)
- TBXA2R (thromboxane A2 receptor)
- KDR (kinase insert domain receptor)
- SST (somatostatin)
- CD200 (CD200 molecule)
- PIK3CA (phosphatidylinositol-4,5-bisphosphate 3-kinase catalytic subunit alpha)
- PTPRK (protein tyrosine phosphatase receptor type K)
- SELENBP1 (selenium binding protein 1)
- TMEM176B (transmembrane protein 176B)
- PTGS2 (prostaglandin-endoperoxide synthase 2)
- DUOX2 (dual oxidase 2)
- CD93 (CD93 molecule)
- COG7 (component of oligomeric golgi complex 7)
- GREM1 (gremlin 1, DAN family BMP antagonist)
- TRAP1 (TNF receptor associated protein 1)
- ALDOB (aldolase, fructose-bisphosphate B)
- ZNF395 (zinc finger protein 395)
- CALML3 (calmodulin like 3)
- LUM (lumican)
- CEACAM1 (CEA cell adhesion molecule 1)
- H2AC6 (H2A clustered histone 6)
- GJA1 (gap junction protein alpha 1)
- PLVAP (plasmalemma vesicle associated protein)
- TRD (T cell receptor delta locus)
- PCK1 (phosphoenolpyruvate carboxykinase 1)
- CDC50B (cell division cycle 50 P4-ATPase accessory subunit B)
- SCUBE2 (signal peptide, CUB domain and EGF like domain containing 2)
- 1060P11.3
- GSTA1 (glutathione S-transferase alpha 1)
- PCK2 (phosphoenolpyruvate carboxykinase 2, mitochondrial)
- ATXN10 (ataxin 10)
- PLA2G4A (phospholipase A2 group IVA)
- PTGS1 (prostaglandin-endoperoxide synthase 1)
- EZR (ezrin)
- FBLN1 (fibulin 1)
- CTNND1 (catenin delta 1)
- GCG (glucagon)
- PLPP3 (phospholipid phosphatase 3)
- RGCC (regulator of cell cycle)
- RNF128 (ring finger protein 128)
- VEGFA (vascular endothelial growth factor A)
- ORC1 (origin recognition complex subunit 1)

Decreased expression (58):
- ATMIN (ATM interactor)
- ANXA5 (annexin A5)
- CST3 (cystatin C)
- CDH2 (cadherin 2)
- OXTR (oxytocin receptor)
- FBN2 (fibrillin 2)
- HSPA8 (heat shock protein family A (Hsp70) member 8)
- PCDH9 (protocadherin 9)
- LTBP3 (latent transforming growth factor beta binding protein 3)
- ELK3 (ETS transcription factor ELK3)
- IL1R2 (interleukin 1 receptor type 2)
- SLIT2 (slit guidance ligand 2)
- AGR2 (anterior gradient 2, protein disulphide isomerase family member)
- DCLK1 (doublecortin like kinase 1)
- RPL38 (ribosomal protein L38)
- RPA3 (replication protein A3)
- STT3A (STT3 oligosaccharyltransferase complex catalytic subunit A)
- GOLGA8A (golgin A8 family member A)
- FOLR1 (folate receptor alpha)
- SRSF6 (serine and arginine rich splicing factor 6)
- RPL37A (ribosomal protein L37a)
- CLDN1 (claudin 1)
- SERPINE2 (serpin family E member 2)
- SNX10 (sorting nexin 10)
- GSTM3 (glutathione S-transferase mu 3)
- WASHC4 (WASH complex subunit 4)
- UCHL1 (ubiquitin C-terminal hydrolase L1)
- S100A2 (S100 calcium binding protein A2)
- RDH11 (retinol dehydrogenase 11)
- ZCCHC24 (zinc finger CCHC-type containing 24)
- CYP1B1 (cytochrome P450 family 1 subfamily B member 1)
- DDX3Y (DEAD-box helicase 3 Y-linked)
- RPS26 (ribosomal protein S26)
- PLTP (phospholipid transfer protein)
- EIF1AY (eukaryotic translation initiation factor 1A Y-linked)
- ITGAV (integrin subunit alpha V)
- LUC7L3 (LUC7 like 3 pre-mRNA splicing factor)
- ABHD2 (abhydrolase domain containing 2, acylglycerol lipase)
- HOXC6 (homeobox C6)
- RBM25 (RNA binding motif protein 25)
- SACS (sacsin molecular chaperone)
- MYO6 (myosin VI)
- PIK3R1 (phosphoinositide-3-kinase regulatory subunit 1)
- NPC2 (NPC intracellular cholesterol transporter 2)
- SECISBP2L (SECIS binding protein 2 like)
- DNAJC6 (DnaJ heat shock protein family (Hsp40) member C6)
- MLLT11 (MLLT11 transcription factor 7 cofactor)
- FBN1 (fibrillin 1)
- LAMC2 (laminin subunit gamma 2)
- PAK1 (p21 (RAC1) activated kinase 1)
- ACACB (acetyl-CoA carboxylase beta)
- ALDH1A1 (aldehyde dehydrogenase 1 family member A1)
- TGFBR2 (transforming growth factor beta receptor 2)
- THBS4 (thrombospondin 4)
- KCNMA1 (potassium calcium-activated channel subfamily M alpha 1)
- VAT1 (vesicle amine transport 1)
- AKR1C2 (aldo-keto reductase family 1 member C2)
- RPS27L (ribosomal protein S27 like)
